Organism: Homo sapiens
Source: Harmonizome dataset LINCS L1000 CMAP CRISPR Knockout Consensus Signatures
Set type: gene perturbation
Association: gene-gene associations by differential expression of gene A following perturbation of gene B
Measurement: gene expression by L1000 assay

Increased expression (250):
XIC NFATC3 ANXA3 GATM SCGB1D2 SCGB2A1 IFI27 AHNAK2 DKK1 SELENOP ISG15 DNAJA3 SOX9 PCP4 COL4A5 HNMT ZNF589 PITX3 SIRT3 F2RL1 IL17RB HPGD S100A10 CAMP NELL1
PDGFC PDGFD DEFA4 ARG1 STC2 IFI44L GALNT6 ALCAM ASRGL1 STK39 BBOX1 TPBG CDS1 MDK TLE4 NIBAN1 TFPI LRRC17 PPP1R13B CEACAM6 SLC4A4 PPP2R3A CDCA4 DOK5 CXCL12
IFRD2 CTSG EMX2 S100A6 IFITM3 DPP4 IFIT1 CLDN10 SULT1C2 CNTN1 HOXB6 DDX21 IMPA2 SLC2A10 ABCC3 CEACAM8 SERPINB2 ENPP2 SPINK1 HAL PXDN CCNG2 GCA OXTR ARNT2
CLC CRISP3 LRIG1 LOXL1 FBP1 SYNJ2 DAB2 TTC39A MEIS1 WDFY3 CRABP2 CYB561 PAPSS2 MAPK13 NDP ABCA1 BIN1 EML1 PLS1 SPATS2L COLEC12 CAMK2N1 NOTCH2NLA ENO1 SLC7A11
RNASE1 CDH11 PSG5 SPINK5 HOXB2 FGFR1 RTN2 CHAC1 SCGB2A2 SLC6A14 MEIS2 TUFT1 WLS GUSBP3 TAF1D TRIM22 MGLL GULP1 IL18 PBX3 FAXDC2 IRF9 PUDP STX3 CA2
ALDH1A3 EPB41L4B BAMBI TCN1 TARP RFTN1 NANOG PPP2R2B MAOB IFI44 CPA3 VCL GLRB ENDOD1 PAK1 KCNE4 TGFBR3 CPE ESR1 TOM1L1 PRKCA C14orf132 PLBD1 RBM41 SMARCA1
ECM1 GREB1 PER3 LPAR1 MANSC1 LRP2 C1RL DNAJC12 PNMA2 NECTIN3 GPR37 SLF2 SERPINH1 PKD2 TLR4 ZNF83 SLC47A1 PPP3CA RBBP7 TGFBR2 LEFTY1 MFAP3L RHOBTB1 THBS1 MID1IP1
LGR4 FLNA CALD1 AMACR PLCB1 CUEDC1 SORL1 PLEKHA5 CEMIP TNC RASSF2 MME CXCL14 RPL36 ATP8A1 CRYBG1 SUPV3L1 SPINK2 PPM1H ABHD3 S100A14 SLC25A6 FMO5 GSTT1 NBEA
RGS4 COL6A3 RPS6KA2 ANXA9 HSPA9 RPL26 TLCD3A FLNB DSC1 LGALS1 CARD10 DDAH1 EPAS1 ARAP2 PLAGL1 CPD DDX42 AZGP1 BPI RGL1 PPP1R9A TMEM63A IFITM2 SLC15A2 SURF1
ENPP4 ADAM28 DNMBP ANXA11 NEAT1 PAWR FSTL1 PEG3 DMD MVP SPOCK1 PTPN13 PRPF4 AK5 TUBB2A HSPD1 ASMTL UQCR11 CCN3 RNASE3 ACAD8 PPP1R3C CTBP2 ARSL ELAPOR1

Decreased expression (248):
CHP1, MEF2C, S100A8, MAGEA3, POU2AF1, JCHAIN, TNFAIP3, NRN1, MGP, CSTA, GPX3, AEBP1, FOSB, RARRES1, BRD2, LPAR6, PLK1, CCNB1, ITM2A, TENT5C, IL7R, SLC26A2, TSPAN7, LXN, PTGS2,
KRT14, FASN, NELL2, CXCL13, PROM1, CXCL8, KRT19, RBM34, LUM, CD38, CD320, TBC1D31, MAGEA12, ELMO1, CASP10, CCR2, SERPINF1, STK10, TNFRSF17, RGCC, COX7A1, CXCL1, HIRA, COQ8A, ITM2C,
SLC7A7, TMT1A, ALDH3A1, LGALS13, CES1, HS2ST1, DGKZ, MZB1, PIR, SIDT2, RFC5, RGS1, MAPKAPK5, TMEM100, ADGRF5, UAP1, BTG1, KYNU, MFGE8, C3, SNRPF, CHI3L2, AKT3, PLAAT1, VDAC3,
CENPU, IL2RG, GNA11, GMFG, SIK1, KRT7, CCP110, GAS6, CHST11, DBF4, LCP2, TBX2, ASPN, SOX10, SLC2A3, CYBA, CHST2, MDC1, FRZB, BTG2, ICOS, PRAME, LTBP2, LBH, TMEM255A,
CD27, BGN, EVI2A, TGOLN2, NNMT, RSRC1, EIF1AY, DDHD2, UBE2S, ATF3, H2BC12, AOC3, TRIB2, SNX10, NID2, HMGN4, NUCKS1, POMZP3, COL11A1, VLDLR, MNAT1, SCN3A, IL6, B4GALT3, CD48,
CCL20, SORBS2, GOLIM4, KRR1, NBL1, S100A9, GIMAP6, SOCS3, VIPR1, SLPI, CLDN5, KRT20, ALOX5, CRTAC1, RETREG1, DXO, CTNNB1, CYCS, GPX2, LRP5, PTDSS1, EPYC, FCGR2A, SCD, ELOVL5,
FCGR2B, CXCL9, INSL3, TLE5, FXYD5, FGF9, CHST12, TPD52, MT1X, ICAM2, LRP4, CCL21, FBLN1, BMI1, LEF1, NEK2, MYB, PRR7, CRY1, CYTIP, APOBEC3G, SAT1, PDLIM3, EMP2, SAMSN1,
KRT17, H1-4, CFAP20, NDC80, KLHL24, H1-2, VEGFA, KMO, DDX3Y, CDC5L, GLUL, SRRM2, SKP2, CDC42SE1, TNS2, HNRNPL, CCDC59, NEDD9, CSRP3, PDE3B, NCALD, PLA2G2A, TDO2, DNAJC7, CEBPA,
FOXD1, NUP50, KCNK3, KDM5D, CYB5R3, PTMS, RABGAP1L, CLEC3B, PTPRD, SLAMF7, BPGM, PITPNM1, MT1M, CSGALNACT1, BTN3A2, NCKAP1L, FABP6, ACTR6, KIAA0040, HCLS1, PLCG2, TFAM, EDEM1, AGO3, HNRNPA0,
BTN3A3, HSPA1A, CD3D, HERPUD1, EBAG9, DCT, LSM12, SMYD2, RNH1, ZBTB38, LHFPL6, DNAJC3, GRK5, GIMAP5, STAT5A, GNG7, ZNF148, LAMC2, MMP11, PTTG1, TMEM45A, FZD6, CALB2

Gene set: NDUFS2
NADH dehydrogenase (ubiquinone) Fe-S protein 2, 49kDa (NADH-coenzyme Q reductase). The protein encoded by this gene is a core subunit of the mitochondrial membrane respiratory chain NADH dehydrogenase (complex I). Mammalian mitochondrial complex I is composed of at least 43 different subunits, 7 of which are encoded by the mitochondrial genome, and the rest are the products of nuclear genes. The iron-sulfur protein fraction of complex I is made up of 7 subunits, including this gene product. Complex I catalyzes the NADH oxidation with concomitant ubiquinone reduction and proton ejection out of the mitochondria. Mutations in this gene are associated with mitochondrial complex I deficiency. Alternatively spliced transcript variants encoding different isoforms have been found for this gene.[provided by RefSeq, Oct 2009] (NCBI Entrez Gene Database, 4720)
Link: https://ncbi.nlm.nih.gov/gene/4720
